# LJP005 HS578T 24H-XMD16-144-1.11

Organism: Homo sapiens
Source: Enrichr library LINCS L1000 Chem Pert
Set type: genes differentially expressed after treatment with a drug or compound
Resource: https://clue.io/

Up-regulated or higher (53):
H2BC6 ITGA6 ORM1 EPHX1 ADGRL1 STXBP1 SQSTM1 SREBF1 H2BC12L NEU1 H2BC5 TSPAN13 ME1 H1-2 CCDC85B SAT1 RNF128 TGFBR3 PRR7 H2BC12 CCNG2 NRGN MEF2C SFRP1 H2BC8
FZD7 TRPS1 ALB NDRG1 PROM1 H2BC7 CDK19 CHI3L1 BNIP3L H2AC6 SLC5A3 CDKN1A CD36 KLHL21 HMOX1 PER3 RBP1 NR4A2 STX1A DDC ASPH KIF20A STOM SULT1A1 VNN1
LDLR AKR1B10 PRKAR2B

Down-regulated or lower (57):
GINS1, JUN, NLGN4X, IFRD2, GBP1, SERPINE1, TIMP4, CFD, SFN, RNH1, CSTA, PEA15, SLC7A1, STMN2, IL6, RPL10, TACSTD2, BASP1, CBR3, S100P, PNMA2, NIBAN1, GINS2, POLE2, RFC4,
KRT18, MARCKS, IGF1, ECM2, IRS2, ANXA3, MCM5, MFAP5, LOX, PSAT1, EFEMP1, UNG, SERPINB2, EGFR, RNF167, PARP2, CXCL9, CXCL10, KRT7, SLC1A4, ASNS, MAP7, CCL2, NME1, HOPX,
COMP, GAP43, WARS1, IGFBP3, SFRP4, F3, RGS5
